# Indacaterol (maleate)_NCI-H1573

Organism: Homo sapiens
Source: Harmonizome dataset Tahoe Therapeutics Tahoe 100M Perturbation Atlas
Set type: drug perturbation
Association: gene-drug perturbation associations by differential expression of gene following drug perturbation
Measurement: gene expression by RNA-seq

Indacaterol (maleate) perturbation in NCI-H1573 cell line (Tahoe Therapeutics)

Increased expression (100):
LAMC2, B2M, ELL2, DSCAM, ERRFI1, MCL1, GSK3B, RABGEF1, JMJD1C, VCL, GBE1, LMO7, NGLY1, PPFIA1, SPAG9, NPTN, ARRDC3, SAMD4A, FHIP1A, SUCO, TMTC2, RUNX1, ANO6, OGA, PCBP2,
GPRC5A, FAM193A, TPD52, VMP1, HIVEP2, MKI67, MYO6, MAP2K1, TSC22D2, ESCO1, EEF2, GLS2, EIF4B, SLC9D1, ANXA5, GNPDA1, FNIP1, MYO5B, YTHDC1, ANKRD10, ST14, ZNF638, NR4A1, EZR, UBE2D3,
SEMA3C, PPP1R15A, GRB10, USP34, TOP1, KDM6A, RALGAPA2, PDLIM5, SLTM, BRD2, EIF4A2, BLZF1, PTEN, TMEM165, LAMA4, NPC1, ITGA2, MEF2A, ARGLU1, MINDY2, PUM2, MGAT5, HNRNPDL, CDC73, SMG1,
BCAR3, UBA6, CCNL1, PSME4, SMURF1, PITPNC1, GNAI3, USP53, TM9SF3, ITPRID2, TJP1, COPA, NR4A3, CPEB2, AFF4, ZNF148, SYAP1, FZR1, MCTP1, TMF1, FBXW7, TTC17, CHD1, DOCK5, BTAF1

Decreased expression (100):
GAPDH ERO1A HSP90B1 EGFR HSPA5 PTMA TMSB10 H1-0 TPT1 CAV1 LOC112694756 ASPH THSD4 RPL35A RPLP1 MT2A FTL S100A10 RPLP0 PTGS2 RPS24 ACTG1 CEACAM6 FNDC3B PDIA3
LDHA PHLDA1 RNF213 IER3 RPS25 RPL34 GRAMD1B EIF1 RPL12 HSP90AA1 GM2A RPS8 RPS27A AHNAK CSTB RPS23 CANX HMGA1 COXFA4L3 PABPC1 SEMA4B S100P SOD2 ZMYND8 NPAS2
PTPRM KRT7 SLC25A37 TPI1 LRP1B YWHAB DDX17 KRT18 PDE8A CCND1 TBC1D22A CDCP1 ZFR WSB1 RPL23 VDAC1 BTG1 SLC7A11 LMAN1 CEACAM5 COPB2 ANKRD37 EPAS1 UQCRB TBC1D8
AGR2 BZW1 MYOF TKT RPL9 FLNB GNAS RPL8 RPS6 PDIA4 CYP24A1 AKR1C1 POTEF MT1X RPLP2 STC1 RPS19 CST3 RPL36A CAV2 SLC38A2 ZNF217 SEC61G RPL7 CD163L1
